Organism: Homo sapiens
Source: Harmonizome dataset CMAP Signatures of Differentially Expressed Genes for Small Molecules
Set type: small molecule perturbation
Association: gene-small molecule associations by differential expression of gene following small molecule perturbation
Measurement: gene expression by microarray

Increased expression (99):
- PDPN (podoplanin)
- RAB6A (RAB6A, member RAS oncogene family)
- XIAP (X-linked inhibitor of apoptosis)
- AURKA (aurora kinase A)
- RAD54L2 (RAD54 like 2)
- LMNA (lamin A/C)
- ICAM1 (intercellular adhesion molecule 1)
- SLC15A3 (solute carrier family 15 member 3)
- KIF1A (kinesin family member 1A)
- GCFC2 (GC-rich sequence DNA-binding factor 2)
- RYR1 (ryanodine receptor 1)
- HSPA2 (heat shock protein family A (Hsp70) member 2)
- IGFBP2 (insulin like growth factor binding protein 2)
- KIF5C (kinesin family member 5C)
- ATF7IP (activating transcription factor 7 interacting protein)
- TRIM16 (tripartite motif containing 16)
- SLC66A1 (solute carrier family 66 member 1)
- IDUA (alpha-L-iduronidase)
- NFKBIB (NFKB inhibitor beta)
- CCNP (cyclin P)
- KIF17 (kinesin family member 17)
- NUP88 (nucleoporin 88)
- CACNB3 (calcium voltage-gated channel auxiliary subunit beta 3)
- TMEM63A (transmembrane protein 63A)
- FRMD1 (FERM domain containing 1)
- IDH3G (isocitrate dehydrogenase (NAD(+)) 3 non-catalytic subunit gamma)
- IGL (immunoglobulin lambda locus)
- CELSR3 (cadherin EGF LAG seven-pass G-type receptor 3)
- RAB2A (RAB2A, member RAS oncogene family)
- BMP8A (bone morphogenetic protein 8a)
- MR1 (major histocompatibility complex, class I-related)
- DMRT1 (doublesex and mab-3 related transcription factor 1)
- SOX12 (SRY-box transcription factor 12)
- MEFV (MEFV innate immunity regulator, pyrin)
- MUL1 (mitochondrial E3 ubiquitin protein ligase 1)
- GALNT3 (polypeptide N-acetylgalactosaminyltransferase 3)
- DMP1 (dentin matrix acidic phosphoprotein 1)
- MTA1 (metastasis associated 1)
- RPS6KA4 (ribosomal protein S6 kinase A4)
- CPNE7 (copine 7)
- CEP250 (centrosomal protein 250)
- PKNOX1 (PBX/knotted 1 homeobox 1)
- GPR15 (G protein-coupled receptor 15)
- CDKL1 (cyclin dependent kinase like 1)
- ARHGAP26 (Rho GTPase activating protein 26)
- ADAMTS5 (ADAM metallopeptidase with thrombospondin type 1 motif 5)
- FSTL3 (follistatin like 3)
- CHD9 (chromodomain helicase DNA binding protein 9)
- GALNT10 (polypeptide N-acetylgalactosaminyltransferase 10)
- AFDN (afadin, adherens junction formation factor)
- CNOT4 (CCR4-NOT transcription complex subunit 4)
- TFR2 (transferrin receptor 2)
- FLRT1 (fibronectin leucine rich transmembrane protein 1)
- SNRNP200 (small nuclear ribonucleoprotein U5 subunit 200)
- HOXD1 (homeobox D1)
- EPN2 (epsin 2)
- AIMP2 (aminoacyl tRNA synthetase complex interacting multifunctional protein 2)
- MLLT3 (MLLT3 super elongation complex subunit)
- TRABD (TraB domain containing)
- ACACB (acetyl-CoA carboxylase beta)
- SLC10A3 (solute carrier family 10 member 3)
- GATM (glycine amidinotransferase)
- UPK3B (uroplakin 3B)
- IGLL3P (immunoglobulin lambda like polypeptide 3, pseudogene)
- LOC100287590
- MYH10 (myosin heavy chain 10)
- NOL12 (nucleolar protein 12)
- RASGRP2 (RAS guanyl releasing protein 2)
- VPS13B (vacuolar protein sorting 13 homolog B)
- PDLIM2 (PDZ and LIM domain 2)
- SIKE1 (suppressor of IKBKE 1)
- EXTL3 (exostosin like glycosyltransferase 3)
- PSG4 (pregnancy specific beta-1-glycoprotein 4)
- FASTKD4 (FASTK mitochondrial RNA regulator 4)
- PIGQ (phosphatidylinositol glycan anchor biosynthesis class Q)
- CRABP2 (cellular retinoic acid binding protein 2)
- PRLR (prolactin receptor)
- ZNF492 (zinc finger protein 492)
- E2F4 (E2F transcription factor 4)
- DCAF13 (DDB1 and CUL4 associated factor 13)
- CUX2 (cut like homeobox 2)
- ELN (elastin)
- DDR1-DT (DDR1 divergent transcript)
- TGFBR1 (transforming growth factor beta receptor 1)
- LRRC75B (leucine rich repeat containing 75B)
- INO80B (INO80 complex subunit B)
- DOK3 (docking protein 3)
- MED14 (mediator complex subunit 14)
- KCNS1 (potassium voltage-gated channel modifier subfamily S member 1)
- SLC44A1 (solute carrier family 44 member 1)
- COX6A2 (cytochrome c oxidase subunit 6A2)
- LSM4 (LSM4 homolog, U6 small nuclear RNA and mRNA degradation associated)
- RSU1 (Ras suppressor protein 1)
- SNX13 (sorting nexin 13)
- NSUN6 (NOP2/Sun RNA methyltransferase 6)
- ZBTB22 (zinc finger and BTB domain containing 22)
- TMEM212 (transmembrane protein 212)
- IL12RB1 (interleukin 12 receptor subunit beta 1)
- NRP1 (neuropilin 1)

Decreased expression (100):
- AEN (apoptosis enhancing nuclease)
- PSKH1 (protein serine kinase H1)
- PITPNM1 (phosphatidylinositol transfer protein membrane associated 1)
- MYO19 (myosin XIX)
- ABCB4 (ATP binding cassette subfamily B member 4)
- TMEM45A (transmembrane protein 45A)
- ANKRD13C-DT (ANKRD13C divergent transcript)
- SYNGR2 (synaptogyrin 2)
- GPR137B (G protein-coupled receptor 137B)
- PIAS3 (protein inhibitor of activated STAT 3)
- SCD5 (stearoyl-CoA desaturase 5)
- DENND1C (DENN domain containing 1C)
- APH1B (aph-1B gamma-secretase subunit)
- PPFIA4 (PPFI scaffold protein A4)
- DUSP4 (dual specificity phosphatase 4)
- DNA2 (DNA replication helicase/nuclease 2)
- ENAH (ENAH actin regulator)
- RAB33B (RAB33B, member RAS oncogene family)
- FPGS (folylpolyglutamate synthase)
- TRPC4AP (transient receptor potential cation channel subfamily C member 4 associated protein)
- SCAMP4 (secretory carrier membrane protein 4)
- CCDC69 (coiled-coil domain containing 69)
- RPL23AP7 (ribosomal protein L23a pseudogene 7)
- YY2 (YY2 transcription factor)
- BTBD8 (BTB domain containing 8)
- C8ORF60
- MED22 (mediator complex subunit 22)
- GJA1 (gap junction protein alpha 1)
- RHOH (ras homolog family member H)
- MTCP1 (mature T cell proliferation 1)
- ZNF862 (zinc finger protein 862)
- UPP1 (uridine phosphorylase 1)
- PNOC (prepronociceptin)
- C2CD2 (C2 calcium dependent domain containing 2)
- SMYD5 (SMYD family member 5)
- ARID5A (AT-rich interaction domain 5A)
- IPPK (inositol-pentakisphosphate 2-kinase)
- SLC25A10 (solute carrier family 25 member 10)
- SLC29A3 (solute carrier family 29 member 3)
- LRP3 (LDL receptor related protein 3)
- ING4 (inhibitor of growth family member 4)
- ARB2A (ARB2 cotranscriptional regulator A)
- ZNF506 (zinc finger protein 506)
- TNFRSF10D (TNF receptor superfamily member 10d)
- IFI6 (interferon alpha inducible protein 6)
- TRIM36 (tripartite motif containing 36)
- ERMAP (erythroblast membrane associated protein (Scianna blood group))
- ITGA2 (integrin subunit alpha 2)
- SPIDR (scaffold protein involved in DNA repair)
- TPCN1 (two pore segment channel 1)
- STX17 (syntaxin 17)
- ITGAX (integrin subunit alpha X)
- ARFGAP1 (ARF GTPase activating protein 1)
- DDB2 (damage specific DNA binding protein 2)
- OTUD3 (OTU deubiquitinase 3)
- DOK2 (docking protein 2)
- ABHD4 (abhydrolase domain containing 4, N-acyl phospholipase B)
- PLOD1 (procollagen-lysine,2-oxoglutarate 5-dioxygenase 1)
- ZNF134 (zinc finger protein 134)
- RGS13 (regulator of G protein signaling 13)
- POMT1 (protein O-mannosyltransferase 1)
- TNRC6B (trinucleotide repeat containing adaptor 6B)
- CIAO3 (cytosolic iron-sulfur assembly component 3)
- RHBDF1 (rhomboid 5 homolog 1)
- IP6K1 (inositol hexakisphosphate kinase 1)
- XYLT2 (xylosyltransferase 2)
- AOAH (acyloxyacyl hydrolase)
- TMEM158 (transmembrane protein 158)
- PLOD2 (procollagen-lysine,2-oxoglutarate 5-dioxygenase 2)
- EEF2KMT (eukaryotic elongation factor 2 lysine methyltransferase)
- BBS10 (Bardet-Biedl syndrome 10)
- C3 (complement C3)
- MAP4K3 (mitogen-activated protein kinase kinase kinase kinase 3)
- HSPA6 (heat shock protein family A (Hsp70) member 6)
- ASGR2 (asialoglycoprotein receptor 2)
- RABL6 (RAB, member RAS oncogene family like 6)
- STON1 (stonin 1)
- ZNF282 (zinc finger protein 282)
- ATG9A (autophagy related 9A)
- VPS8 (VPS8 subunit of CORVET complex)
- CEL (carboxyl ester lipase)
- USP11 (ubiquitin specific peptidase 11)
- H2AC14 (H2A clustered histone 14)
- ZNF468 (zinc finger protein 468)
- GPNMB (glycoprotein nmb)
- DENND4C (DENN domain containing 4C)
- RECQL4 (RecQ like helicase 4)
- DUSP2 (dual specificity phosphatase 2)
- DHX35 (DEAH-box helicase 35)
- IFNAR1 (interferon alpha and beta receptor subunit 1)
- MRPL44 (mitochondrial ribosomal protein L44)
- EPHA4 (EPH receptor A4)
- PDZD8 (PDZ domain containing 8)
- HCAR3 (hydroxycarboxylic acid receptor 3)
- C1orf21 (chromosome 1 open reading frame 21)
- MKNK2 (MAPK interacting serine/threonine kinase 2)
- CEP295 (centrosomal protein 295)
- SALL2 (spalt like transcription factor 2)
- IL11RA (interleukin 11 receptor subunit alpha)
- ZFP30 (ZFP30 zinc finger protein)

Set: risperidone-2947
